# TSSK4

Organism: Homo sapiens
Source: Enrichr library LINCS L1000 CRISPR KO Consensus Sigs
Set type: genes differentially expressed after knockdown, knockout, mutation or overexpression of the named gene
Resource: https://maayanlab.cloud/sigcom-lincs/#/Download

Up-regulated or higher (248):
ABCG1, ABCG2, ABHD17B, ABI1, ACKR3, ADAM10, ADM, AGTR1, AKAP9, ALDH5A1, AMPD3, ANXA3, ASAP2, ATF3, ATP5F1C, BAG2, BASP1, BCL2A1, BLNK, BPGM, BTBD3, BTG1, CA8, CALB1, CALML5,
CAMK2N1, CCN2, CD1E, CD59, CDK14, CELSR1, CFAP20, CHGB, CLIC3, COCH, COG5, COG7, COL4A5, COL7A1, COPA, CSTA, CXCL1, CXCL10, CXCL13, CXCL3, CXCL5, CYP24A1, CYP2C8, CYP7A1, DAPK1,
DDX3Y, DKK1, DMTF1, DNAJB9, DSP, DST, DUSP1, DUSP10, DUSP2, EDEM3, EDN1, EFHD1, EGR1, EIF1AY, ELL2, ELOVL4, EMX2, ERAP2, ERMP1, ESRP1, EXOC5, F5, FBN2, FERMT1, FIS1,
FMO3, FUT9, FXYD3, GABRP, GALNT12, GALNT14, GALNT7, GATA3, GATAD1, GC, GCH1, GCLC, GDI2, GNA13, GPR87, GRB7, GRIA2, GSAP, HACD1, HILPDA, HMGA1, HMGCS2, HPRT1, HSPA1A, HSPA2,
HSPA6, IDH3B, IER5, IFI27, IL1A, IL1RN, INA, INHBA, INSM1, IVNS1ABP, JUNB, KCNN2, KDM5D, KIN, KLF4, KLF6, KLRC3, KPNA4, KRT13, KRT17, KRT23, KRT6A, KYNU, L1CAM, LMCD1,
LTF, LYPD3, MAGEA4, MAP7, MARCKS, MED24, MLPH, MMP10, MNAT1, MREG, MSMB, MUC16, MUC5AC, MYRF, NCF2, NEBL, NFIL3, NMD3, NOP56, NR4A2, NR4A3, NREP, NVL, OLR1, OPTN,
OSR2, PALLD, PARP8, PAWR, PBX3, PCNA, PDE4DIP, PDLIM1, PERP, PFKP, PIP, PLCB4, PODXL, POLR2J, PPP1R15A, PPP6C, PRPF18, PSCA, PSG5, PTBP3, PTER, PTHLH, PUF60, PWP1, QDPR,
RARRES1, RBPJ, RCAN1, REL, RGCC, RGS10, RPS4Y1, RRAD, RRAGD, RRBP1, RSRC2, S100A2, S100P, SAV1, SCAMP1, SCEL, SCGB1A1, SCGB2A1, SCGB2A2, SCYL2, SERPINB2, SERPINI1, SH3GLB2, SIK1, SLC14A1,
SLC2A10, SLCO4C1, SNRPB, SPAG6, SPATS2L, SPRR3, SRSF1, STK10, STK26, STOM, SULF1, SULT1C2, SYT1, TANK, TARBP1, TBC1D8, TCIM, TDRD7, TEX10, TGFA, THBS2, TJP2, TLK2, TMEM230, TMEM260,
TNFSF10, TOX3, TRIP6, TSPAN1, TUBB, UBE2J1, UFC1, UGCG, UPK1B, USP18, USP9Y, VLDLR, VNN1, VOPP1, YBX3, YME1L1, ZFAND5, ZIC1, ZKSCAN1, ZMAT3, ZNF165, ZNF277, ZNF394

Down-regulated or lower (245):
TBL1X, ATP5MC3, MMP3, NMU, IL1R1, FADS1, FBLN1, MEX3D, DEFA6, EPHX1, VTCN1, COXFA4, ADD3, MT1M, CRTC3, PRDX2, LYZ, PRPH, NAV2, F13A1, SLC25A15, ALG5, PPT1, NPY, REG1B,
CHI3L1, SLC7A8, ARHGEF40, PDGFRA, P3H2, TMEM106C, POLR2L, MGP, NNMT, TFPI, MMD, LPL, LPCAT1, NUP43, AREG, CHMP4A, ABHD3, ACAT2, BARD1, JPT1, HYOU1, CASP10, NFIB, FOLR1, ZBTB18,
CFD, DLC1, SLC43A3, PARP2, KIF20A, MBOAT7, RPA3, REG3A, MT1F, LPIN1, SFTPA2, MT1HL1, PDPK1, AURKB, PFKM, TMEM123, CCP110, IARS2, SUB1, NKX2-1, ADGRG2, TSPAN4, ABCA8, RBBP8, EIF5A,
GLB1L2, UQCR11, MAFB, CNN3, SERPING1, MELK, PLAAT4, SPARCL1, ARG2, RTN2, EXOSC10, IFI30, LPIN2, CLDN5, FSTL1, ZNF593, OLFML3, LST1, ARL6IP1, RNASE1, SRM, IFI6, DCHS1, ZNF217, PID1,
TMBIM1, RACGAP1, FRZB, CD209, SC5D, NUPR1, CELA3A, EMP3, IGFBP2, BST2, SLC37A4, TMED5, REEP5, PLS3, GPA33, ATP10B, KIF18B, C7, PRKD3, MT1G, RPN1, MRPL20, PTX3, STT3A, HOXC6,
BCAM, NOTCH2, LSM5, PHF20, DLK1, DHRS2, MT1E, APOB, COL14A1, LRP8, SLC20A1, NEK2, SIRT3, ANK2, SHCBP1, NPTX1, SLC46A3, GABRE, THBS4, CRISPLD2, ORMDL2, PRKCI, PLA2G2A, CKLF, HS2ST1,
EHD2, MMP2, RGL1, CISH, STARD13, GGH, ID4, TACC3, TST, CBX5, CRIP2, PLK1, NPTX2, TECR, GSTM3, MKNK2, DHDDS, CPVL, IGFBP5, HACD2, SMC1A, EFS, DCXR, HOPX, AP2A2,
NRGN, SFTPD, SUCO, PEG3, RBP1, ZDHHC4, HOXD1, NUTF2, HMGB3, CXCL14, C4BPA, FAM111A, AMFR, ATRAID, UBR7, DHCR24, CDC7, STEAP3, FGFR1, GPX7, MXRA7, ACVR1B, MT1H, NR2F1, LEF1,
CSRP1, TGFBI, TMT1A, POLR3K, ZBTB16, DMBT1, DDR2, NINJ2, NFIC, MALL, REG1A, SELENBP1, CSGALNACT1, CCDC92, ESPL1, GALNT10, ESYT1, ICMT, LMO3, CIT, DPYSL3, PRSS3, POLR2A, CFI, BGN,
WWC3, SCD, DPYD, ADGRF5, EXOSC8, GNA11, SELENOP, DPY19L1, OIP5, SLC30A1, PDZK1IP1, MAOA, ABCC3, MXRA8, CD320, ANPEP, DNAJA3, NPY1R, ICAM2, HMMR
